Bisphenol A-100 mg/kg in Corn Oil-Rat-Spleen-1d
Rattus norvegicus, Enrichr library DrugMatrix

Set type: genes differentially expressed in rat or human cells and tissues after a compound
Resource: https://ntp.niehs.nih.gov/drugmatrix/

Up-regulated or higher (294):
Vsir, Pccb, RGD1564906, Clec4a3, Ahcy, Tdrd7, Jchain, Nup88, Shmt2, Aif1, Chst12, Tmem50a, Ncoa1, Zfp36, Tmed7, Bpgm, Ppp3ca, Rbm17, Rnase4, Ubl3, Fgl2, Zfp36l2, Golga7, Zfp36l1, Acsl4,
Psmb7, Rps3a, Tmed9, Hmox1, Sf3b3, Emb, Atp5f1a, Calm2, Tuba1b, Hk1, Xpo7, Ube2z, Pnrc1, Ccni, Stard7, Ucp2, Smcp, Bltp1, Dnajc8, Mkrn1, Tmem134, Pcbp1, Nfib, Mrpl17, Fads1,
Psmc5, Usp14, Smap2, Serp1, Casp2, Rpl35a, Serpinb9, Ccnd2, Tspan12, Smad5, Stip1, Rfx1, Gpbp1, Pdia5, Clns1a, Runx1, Gpx3, Ccl5, Thrap3, HIAT1, Stk38, Cnp, Tmcc2, Cggbp1, Osbpl9,
Atp5pb, Tep1, Ccl6, Ndfip1, Fundc1, Gpm6a, Mbtps1, Actr10, Htra1, Dnaja2, Maf, Ndufb5, Trim5, Usp18, Cwc22, Camk2g, Tubb5, Rheb, Ppfibp1, RT1-DMb, Cdc5l, Cltc, Tmem256, Sec31a, Smad4,
Gstp1, Tln2, Ap2m1, Ubr5, Fos, Gask1b, Gstm5, St3gal6, Psme1, Cnot8, Yipf5, Tcp1, Arf4, Eva1b, Slc30a9, Abi1, Reck, Tfam, RGD1565157, Psmd11, Fam193b, Tpp1, Wdr1, Pdcd6ip, Hip1r,
Cebpd, Rcn3, Acd, Lamtor1, Eif4e, Lypla2, Arl6ip5, Fbln5, Akt1, Snrpel1, Zfp110, Grn, Fzd5, Eif2b4, Rps20, Zfc3h1, Zfand6, Anp32e, C2, Tyrobp, Itpa, Vegfa, Gpsm3, Clu, Nlgn2,
Tpt1, Eln, H1f0, Btg2, Glul, Lcp1, Rps10, Lrg1, Ttyh3, C1qa, RGD1563521, Pttg1ip, Fcgrt, Alas2, Tmem176a, Chchd3, Sephs2, Rack1, Gsta2, Secisbp2l, Atp6v1f, Pgam1, Cdk11bl1, Tor1aip1, Mrps33,
Prdx2, Nek9, C1qb, Lat, Alkbh3, Hck, Sik1, Hadh, Cfl1, Sparc, Itm2c, Rela, Mrps7, Psmc1, Ccdc80, Rps17, Timm23, Sod1, Mogs, Sub1, Mmp2, Coq3, Nedd8, Tgoln2, LOC690109,
Bzw2, Cd63, C19h1orf198, Irf2bpl, Psmb9, Uqcrc2, Rsad2, Nek7, Ltbp4, Nme2, Rpl32, Kdelr2, Prph, Mtarc2, Cr1l, Mier1, Ankrd10, Itprid2, Babam2, Atp1b1, Nap1l4, Cdh1, Myh11, Acta2, Cul3,
Rnf7, Dynll1, Ldha, Hif1a, Minpp1, Sdcbp, Dbil5, Btbd1, Cdc50a, Selenow, Ppp1cc, Psma6, Selenop, Cd74, Pcolce, Csde1, C1qc, Arl2bp, Ctla2a, Rhog, Phb2, Rhoa, Rbbp7, Ddx54, Chmp5,
Eif5, Psmd2, Selenof, Snx3, Msln, Lamp1, C1galt1c1, Vim, Tsen34, Ifngr1, Polr2g, Mphosph8, Coro7, Rps8, Nfe2l2, Tmem14c, Nptn, S100a9, Ola1, Vdac2, Ctbp1, Cs, Rps6kb1, Ppp1cb, Ctsf,
Slc40a1, C1qbp, Serpini2, Skap2, Hnrnpf, Rpl29, Urod, Cd36, Cbfb, Ptpro, Mdh2, Mfge8, Cdc42, Ciao2b, Il16, Cd47, Fcna, Arhgap45, Vamp4

Down-regulated or lower (306):
Acaa2, Adprs, Adsl, Adss2, Akr1a1, Alox15, Amfr, Anapc2, Ankrd13c, Arf5, Arhgap11a, Arhgdib, Arl5c, Asic3, Asxl1, Atp13a1, Atp2b1, Atp5f1c, Atp5f1d, Atp5mc1, Babam1, Bach1, Baz1b, Bnip3l, Bola3,
Brox, Bst1, Btf3, Ca2, Calm3, Capn15, Ccdc47, Ccnt2, Cd37, Cd48, Cd53, Cdipt, Cdv3l1, Chd4, Chst10, Churc1, Cisd1, Clta, Cmpk1, Cmtr1, Cndp1, Copa, Cotl1, Cox7a2l, Cp,
Creg1, Cse1l, Csrp1, Ctsh, Cxcl12, Cyb561a3, Cyb5a, Cycs, Dab2ip, Dapk1, Dazap1, Ddx24, Ddx27, Ddx6, Dek, Dennd5a, Dhrs1, Diaph1, Dohh, Dot1l, Dusp2, Dusp7, Eef1b2, Eef1e1, Eef1g,
Eef2, Eif2s1, Eif3a, Eif3g, Eif4e2, Etf1, Ewsr1, Ezh1, Fam120a, Fbh1, Fbl, Fcf1, Fcmr, Fermt3, G3bp2, Gapvd1, Gatad2b, Gda, Ghdc, Glb1, Gldc, Gpr21, Gtf2h2, Gtf3c2, Guk1,
Gypc, H2az2, Hectd1, Hemgn, Hfe, Hip1, Hipk1, Hmga2, Hmgb1, Hnrnpa1, Hnrnpk, Hnrnpm, Hopx, Hrg, Hsbp1, Hspe1, Ibsp, Il2rg, Inhbe, Ipo7, Irf9, Isyna1, Jmjd1c, Kank1, Katnbl1,
Kcna2, Kdelr1, Kel, Khk, Kti12, Lage3, Lamtor3, Larp4b, Lck, Ldhal1, Limd2, LOC100910973, LOC498277, LOC641523, LOC685020, LOC685548, Lrwd1, Lsm14a, Lsp1, Lyl1, Lyz2, Mag, Map2k5, Map3k12, Map4k3,
Marcks, Mast3, Mbd3, Mbd6, Med1, Med15, Mgat3, Micos10, Mrfap1, Mrpl21, Mrps12, Mrps5, Msl2, Myo9b, Ndufa5, Nnt, Nob1, Nop53, Notch2, Npc2, Npm1, Nsun2, Nudt16l1, Nufip1, Otud4,
Oxa1l, Pabir1, Papss1, Pgap6, Pgk1, Pias1, Pik3cd, Pilrb2l2, Pip4k2a, Pip5k1c, Pkd2, Pkib, Plac8, Pmm2, Polr2c, Polr2i, Popdc2, Ppa1, Ppp1ca, Ppp1r12c, Ppp4r3a, Prg2, Prpsap2, Psma1, Psmb3,
Psmc4, Psme2, Ptpa, Ptpn6, Ptpn7, Pts, Puf60, Pycard, Rab24, Rab29, Rab6a, Rai14, Rasa3, Rasgrp2, RBMXRT, Rhoc, Rnps1, Rpl10, Rpl10a, Rpl12, Rpl23, Rpl39, Rpl6, Rps11, Rps15,
Rps19, Rps6, Rpsa, Rrp7a, RT1-Da, Rtl8a, S100a4, S100b, Sars1, Sash3, Sdhb, Sec11a, Sec23b, Sephs1, Septin5, Septin9, Sertad2, Shisa5, Slc4a1, Slc7a12, Slk, Slpi, Sltm, Slu7, Smim14,
Snn, Snx5, Son, Sp110, Spc24, Spon2, Srrm2, Srsf11, Ssna1, Ssr3, Stap1, Stmn1, Stmp1, Stx1b, Sumo3, Swi5, Synj1, Tacr1, Tagln2, Tarbp2, Tardbp, Tcf7, Tfrc, Thap3, Tln1,
Tnfsf12, Tns1, Top1, Tpm4, Tprg1l, Trak2, Trappc1, Trappc13, Trappc2l, Trim28, Tsc22d4, Txn1, Txnip, Ube2b, Ube2v2, Ubl4a, Ubr4, Ubr7, Usp2, Vcam1, Vdac3, Vipr1, Vps51, Vps72, Wbp1l,
Wdr12, Ybx3, Ypel4, Zcchc7, Zfx, Zmynd8
